Ethylene Glycol-3525 mg/kg in Water-Rat-Kidney-5d
Rattus norvegicus, Enrichr library DrugMatrix

Set type: genes differentially expressed in rat or human cells and tissues after a compound
Resource: https://ntp.niehs.nih.gov/drugmatrix/

Up-regulated or higher (303):
2810025M15Rikl, Abhd17c, Acaa1b, Acaa2, Acadl, Agxt2, Akr1a1, Akr1b15, Alad, Alas2, Alg12, Amfr, Anapc2, Ankrd37, Ap2m1, Apoe, Arl1, Armc10, Aspa, Atp1b1, Atp5f1c, Atp5f1d, Atp5mc2, Atp5pb, Atp5po,
Atp6v0b, Atp6v1c1, Atp6v1f, Bcas2, Bdh2, Bri3, Bsg, Btf3, Bzw1, C1h11orf58, C1qb, C1qc, C5h1orf174, Calml4, Cbr4, Ccdc12, Ccdc47, Ccz1, Cd63, Cdc42, Cdc50a, Ces1c, Chd1l, Ciao2a, Ciapin1,
Cib1, Cideb, Cisd1, Clns1a, Clpx, Cltrn, Clu, Cndp1, Coa4, Comt, Cope, Cops9, Cotl1, Cox19, Cox5a, Cox7a2l, Cpq, Crtap, Crym, Cyb5b, Dao, Dcxr, Ddc, Decr1, Defb1,
Dhfr, Dhrs1, Dnajc8, Dohh, Dpp7, Dus1l, Dusp7, Echdc2, Eci3, Eef1b2, Eif2s2, Elovl1, Emc10, Emc3, Ephx1, Eps8, Espn, Fam107b, Fam98a, Fbp1, Fbxo6, Fbxo9, Fcgrt, Fgfr2, Flt3,
Fmo1, Fn3k, Folr1, Ftcd, Fth1, Fundc1, G0s2, Gadd45gip1, Galm, Gamt, Gatm, Gchfr, Glul, Glyatl2, Gpx2, Grhpr, Grpel1, Gsta2, Gstm1, Gsta3, Hacd2, Hacl1, Hbs1l, Hexa, Higd2a, Hikeshi,
Hoga1, Hpcal1, Htra1, Iah1, Idh3g, Igsf11, Isoc2b, Jagn1, Kcna2, Khk, Kif21a, Klc4, Klk1b3, L3hypdh, Lage3, Lamp2, Lamtor1, LOC120101643, LOC685548, Lrp2, Lrrc42, Lyplal1, Lyz2, Macrod1, Maf,
Mat2b, Mcrip2, Mgmt, Mgp, Mob4, Mpst, Mrpl15, Mrpl18, Mrpl9, Mrps14, Mrps18b, Mrps25, Mrps31, Mrps33, Mrps35, Mrps7, Msrb1, Mtarc2, Nat8f3, Naxd, Ncbp1, Ndrg1, Ndufaf8, Ndufb8, Ndufs7,
Nedd8, Nipsnap1, Nisch, Nit1, Nme4, Notch2, Nsmce1, Ntmt1, Nudt16l1, Pank4, Park7, Parp16, Pbld1, Pck1, Pdzk1ip1, Pecr, Pef1, Pex19, Pfdn1, Pfdn5, Pgam1, Pi4ka, Plac8, Plekhb2, Plpbp,
Polr1h, Polr2i, Ppfia4, Ppp1ca, Prdx1, Prkd3, Prodh2, Prph, Prpsap2, Prxl2b, Psenen, Psma1, Psma2, Psma4, Psma6, Psmb4, Psmb7, Psmc1, Psmd13, Psme1, Psph, Ptgds, Ptges2, Rab5if, Rack1,
Ran, Rbp1, Rdh10, Rdh16, Rexo2, RGD1564906, RGD1565157, Rhoc, Rida, Rita1, Rmnd1, Rpl10, Rpl6, Rps10, Rps11, Rps17, Rps20, Rpsa, Saysd1, Sdhb, Selenof, Sephs2, Setd3, Shmt2, Slc22a1,
Slc22a12, Slc22a18, Slc25a45, Slc37a4, Slc39a4, Slc3a2, Slc7a12, Slc7a7, Slc7a9, Smim29, Snx14, Snx5, Sod1, Stard10, Stmp1, Suclg1, Suds3, Sult1c2a, Tagln, Tagln2, Tbca, Terf2ip, Tff3, Tgm2, Thnsl2,
Thrap3, Timm10, Timm8a1, Tmem147, Tmem14c, Tmem176a, Tmem252, Tmem256, Tmem39b, Tmem50a, Tmlhe, Tnfsf12, Trap1, Trappc6a, Trir, Tsku, Tst, Txndc12, Uba2, Ube2e2, Ubxn6, Upb1, Wfdc2, Xab2, Ybx3,
Yrdc, Zfyve21

Down-regulated or lower (297):
Hip1, Rbm39, Mdh2, Acsl4, Txn1, C17h6orf62-ps1, Egf, Slc25a30, Cltc, Adss2, Pamr1, Osbpl9, Stt3b, Chchd3, Nlgn2, Msmo1, Ltn1, Ndufb10, Tnfrsf9, Plcg1, Sert1, Uso1, Col4a1, Ripk4, Ncoa1,
Mecom, Gpm6a, Myh9, Zfp36l1, Chmp5, Fbln5, Herpud1, Dctn5, Cops4, Slc25a10, Cryab, Tubb5, Pts, Cep120, Aadat, Sostdc1, Ndufa5, Rbis, Prlr, Phb2, Anxa1, Hmga2, Rpl23, Kat2b, Cdv3l1,
Atp5mc1, Btg2, Lamp1, Acsm2, Spp1, Copa, Igfbp5, Vdac2, Ifrd1, Csde1, Prkar2a, Thoc5, Cs, Clcnka, Ndfip1, Fahd2a, Nfe2l2, Cd1d1, Slc39a8, Itm2c, Arap1, Agrn, Canx, Cxcl12, Sec31a,
Nme2, Trappc2, Spcs3, Rps15, Ezr, Mpnd, Irf2bpl, Sar1b, Ppp1r1a, Marcks, Atrnl1, Pcdh19, Son, Wbp2, Jun, Thada, Txnip, Kgd4, LOC100125365, Sumo3, Tcp1, Adamts1, P4hb, Btbd1, Osgin1,
Eif5b-ps1, Nedd4, Nupr1, Gclm, Zc3h15-ps3, Tfrc, Scaf8, Ldhb, Slc3a1, Uqcrc2, Tpm4, Cdh1, Etnk1, Hnrnpa1, Serbp1, Perp, Wsb2, Tnfsf13, Dlat, Hcfc1r1, Ube2b, Tsc22d4, Bckdhb, Umod, Klf6,
Myo5b, Septin4, Pttg1ip, Pmpca, Tceal9, Sptbn1, Src, Hp1bp3, Rb1, Arhgap18, Pcbp1, Pcolce, Laptm4b, Slc4a4, Nudt4, Hk1, Epcam, Spon1, Kank1, Ivns1abp, Atp6ap2, Bpnt1, Pyroxd2, Ddx6, Sdcbp,
Nrep, Dync1i2, Mrpl16, Dnpep, Arl2bp, Srsf5, Zfp36, Selenow, Calm2, Bkgd, Man1c1, Gpx3, Clp1, Aldh3a2, Gstt3, Rnpep, Gadd45a, Acadm, Atp6v1a, Retsat, Hand1, Acy1, Nptn, Ptpn18, Tmed2,
Med25, Mxd4, Cdipt, Inmt, Tns1, Anapc5, S100a4, Rpl10a, Vegfa, Cycs, Smpd1, Hnrnpk, Gal, Rufy1, Timm17b, Wls, Slc12a2, Rpl39, Rnf128, Popdc2, Glod5, Ndufb5, Spp2, Furin, Tln1,
Cx3cl1, Col6a3, Adora3, Sypl1, Mpp1, LOC302085, Cxxc5, Tnc, Ctsl, Nnt, Ankrd13c, Hspa5, Pnp, Tuba1b, Cox7b, Fam149b1, Nptxr, Atp5mc3, Pnrc1, Enpp1, Sparc, Ssbp3, Col4a5, LOC100910973, Ibsp,
Tubb4b, Rps6, Rps3a, Hao2, Uqcrh, Plpp3, Srsf11, Eif5, Col18a1, Tm9sf2, Sertad2, Atp2b1, Mrfap1, Mal2, Slc4a11, Mfn2, Gc, Tspan3, Ppfibp1, Smad5, Akr7a3, Ctsh, Eef2, Igfbp3, Coprs,
Dock8, Anpep, Slc38a2, LOC103690178, Rraga, Akr1b1, Cbs, Palm2akap2, B3galnt1, Chd4, Rbbp7, Acyp1, Nomo1, Acta2, Rap1gap, H1f0, Acss2, Hspa8, Isyna1, Rps19, Ndufa10l1, Gclc, Use1, Slc22a2, Sft2d2,
Kmt5c, Tle2, Hpgd, Wdr13, Nid2, Cryz, Coa5, Inhbe, Dek, Ip6k1, Dcn, Hnrnpm, Tspan12, Cela1, Klf4, Esd, Vdac3, Rnf19a, Gdi2, Cul3, Fbxw11, Med1
